Neomycin-877 mg/kg in Corn Oil-Rat-Kidney-5d
Rattus norvegicus, Enrichr library DrugMatrix

Set type: genes differentially expressed in rat or human cells and tissues after a compound
Resource: https://ntp.niehs.nih.gov/drugmatrix/

Up-regulated or higher (329):
Acta2, Aif1, Akr1b1, Amfr, Amhr2, Ankrd13c, Anxa1, Apoa1, Apoo, Araf, Arf4, Aspa, Atp5f1c, Atp5mc1, Atp5mf, Atp5pb, Atp5po, Atp6v0b, Atp6v1f, Atraid, Babam2, Bbs2, Bcas2, Bckdhb, Bri3,
Brk1, Btf3, Btg2, Bud31, C18h18orf32, C1galt1c1, C1h11orf98, C1qc, C5h1orf210, Ca2, Calb1, Calm2, Calml4, Capg, Ccl2, Ccl6, Ccn2, Cd74, Cdc42, Cdc50a, Cdh1, Cdk1, Cdo1, Cfap20, Chmp5,
Chordc1, Chrac1, Churc1, Ciao2a, Ciao2b, Cib1, Clcnka, Clns1a, Cltrn, Cmbl, Cmc1, Cnn3, Comt, Cope, Cops9, Coq3, Cox14, Cox7a2l, Cox7b, Cr1l, Crb3, Crem, Cryz, Cstb, Ctla2a,
Ctsh, Cxcl12, Cyp51, Dcn, Ddc, Defb1, Depp1, Dnajc15, Dph3, Dpp7, Dusp11, Eef1b2, Eef1e1, Eif2s2, Eif3h, Eif4e, Emc3, Enpep, Epcam, Fam174a, Fam98a, Farsb, Fbxo9, Fcgr3a, Flna,
Fmc1, Fth1, Gadd45a, Gadd45gip1, Gal, Gbe1, Gchfr, Gemin6, Gnpnat1, Gpha2, Gpx8, Grpel1, Gsta2, Gsta3, Gstp1, Hdhd2, Herpud1, HIAT1, Higd2a, Hnrnpk, Hopx, Hprt1, Hsbp1, Hspa8, Hspe1,
Iah1, Ibsp, Ifrd1, Immt, Inmt, Ipo7, Irf1, Irf7, Irx4, Isyna1, Itm2c, Ivd, Kdelr2, Klf6, Klf9, Kmt2b, Krt7, Lactb2, Lage3, Lamtor2, Laptm4b, Ldha, Ldhal1, Lgals3bp, Lmbrd1,
LOC100910973, LOC103690178, LOC302085, LOC494529, LOC690109, LOC690768, Lrp2, Lsm3, Ltap1, Luc7l2, Lyz2, Manf, Map4k3, Mat2b, Mdh2, Med21, Mgmt, Mmp11, Mmp14, Mpc1, Mrpl15, Mrpl17, Mrpl21, Mrpl27, Mrpl28,
Mrpl32, Mrpl41, Mrpl42, Mrpl53, Mrps23, Mrps33, Mrps7, Mtx2, Ncbp1, Ndufa3, Ndufb11, Ndufb5, Ndufb7, Ndufb8, Nedd8, Nfe2l2, Nme1, Nme2, Npc2, Nudt7, Nupr1, Ostf1, Pabir1, Pacc1, Park7,
Paxx, Pdcd2, Pdcd6, Pdcd6ip, Pdzk1ip1, Pfdn1, Pfdn5, Pgcka1, Plaat3, Plac8, Pnrc2, Pole4, Polr1h, Polr2f, Polr2g, Ppa1, Ppp2cb, Prdx1, Prdx2, Prp2, Psma2, Psma4, Psma5, Psma6, Psmb10,
Psmb3, Psmb4, Psmb9, Psmd6, Psme1, Psme2, Psph, Rack1, Ran, Rbis, Rbp1, Reck, Retsat, Rexo2, RGD1561181, RGD1564906, RGD1565157, Rheb, Rida, Rin2, Rnls, Rpl10a, Rpl23, Rpl32, Rpl35a,
Rpl39, Rpl6, Rps10, Rps11, Rps17, Rps19, Rps20, Rps3a, Rps5, Rps6, Rps8, RT1-Da, S100a16, S100a4, Samd9, Sar1b, Sdf2l1, Sdhd, Sec11a, Selenof, Selenoh, Selenow, Slc31a2, Slc35b3, Slc7a12,
Slco4a1, Snrnp27, Snrpb, Snrpel1, Snx5, Sod1, Son, Spp1, Spp2, Sptlc1, St3gal6, Sub1, Tacr1, Tacstd2, Tbca, Tceal8, Tceal9, Tff3, Tgoln2, Thap4, Timm10, Timm8a1, Tmed7, Tmem11, Tmem128,
Tmem223, Tmem252, Tmem256, Tmem50a, Tmlhe, Tob2, Trappc2, Tsc22d1, Tsc22d3, Tsku, Txn1, Txndc12, Tyrobp, Ube2b, Ubl3, Ucp1, Ufsp2, Unc50, Uqcc2, Uqcrh, Vamp5, Vdac3, Vps29, Washc3, Wfdc2,
Ybx3, Yrdc, Zfand6, Zfp746

Down-regulated or lower (271):
Samm50, Cdipt, Papss1, Abhd17c, Chd1l, Clp1, Coa5, Cmpk1, Atp6v1a, Prss8, Ctsc, Gclm, Slc6a18, Prodh2, C13h1orf115, Mpp1, Canx, Popdc2, Sert1, Igfbp5, Rrp7a, Oplah, Cnppd1, Ctsd, Cops4,
Pts, Fhl1, Eci3, Ndrg1, Dgkg, Rps15, Slc22a18, Cth, Slc22a12, Zfp469, G6pc1, Mrps9, Ethe1, Copg1, Mgp, Mbd3, Nrep, Anpep, Eif4g2, Pah, Wbp1l, Nedd4, Hmgn1, Nr2f6, Smagp,
Atp1b1, Fbxw5, Fbln5, Prxl2b, Khk, Dnpep, Atrnl1, Acss2, Acadm, Dhtkd1, Degs1, Slc27a2, Shmt2, Kiaa1191, Sdhb, Plau, Rpl10, Espn, Mif, Fam20c, Acaa1b, Myh9, Abhd14b, Acadl, Acaa2,
Umod, Cyp2e1, Sae1, Dcxr, Atp5mc3, Pttg1ip, Thnsl2, Ppm1b, Cyb5a, Lamp1, Banf1, Hadh, Ppp2r1b, Pkig, Plekha1, Pcbp1, Rere, Aldh6a1, Slc37a4, Slc25a3, Selenbp1, Gamt, Atp5f1d, Gpx3, C1qbp,
Rhcg, Dusp2, Nlgn2, UGT1A6, Nudt4, Mpnd, Wbp2, Ctdsp1, Gk, Itgb1, Plekhb2, Dao, Dmgdh, Pecr, Uap1l1, Sypl1, Copa, Aadat, Ap2m1, Acsm2, Mgst1, Emc10, Sft2d2, Tst, Galnt11,
Phb2, Ndufs7, Copz1, Slc3a1, Clic4, Atp5mc2, Ak3, Sparc, Haao, Tln1, Prkar2a, PTHR1, Akr1a1, Bckdk, Rmnd5a, Ctbp1, Fmo1, Cfl1, Pgam1, Ltbp4, Vdac2, Gldc, Atp5f1a, Tns1, Slc25a10,
P4hb, Gstt3, Tsen34, Srsf5, Clcn1, Bex3, Glod5, Cpt1a, Apcs, Hpn, Akr7a3, Gatm, Pbld1, Rnf10, Chd4, Sostdc1, Manba, Fos, Slc38a3, Bkgd, Acads, Fbp1, Wsb2, Rbpms2, Tomm22,
Il33, Egf, Cox5a, Ggh, Col4a1, Slc22a2, Nit1, Mesd, Dio1, Hp1bp3, Cycs, Ccdc47, Hmga2, Zfp36l1, Btbd2, Cnpy3, Smco4, Uso1, Anp32e, Cndp1, Slc17a5, Ybx1, Ranbp1, Dek, Maf1,
Slc48a1, Ninj1, Rufy3, Fahd1, Pgap6, Esd, Tgm2, Mgat4b, Slc19a1, Snx3, Tollip, Dis3l, Pgrmc1, Mrps25, Smpd1, Cbs, Tspan3, Fbxw11, Igfbp3, Sgta, Slc22a5, Crat, Osgin1, Pck1, Eef2,
Ahcy, Glul, Tcp1, Rhot1, Acy1, Hnmt, Aspg, Selenop, Sf3b2, Gclc, Adh1c, Kcna2, Tubb4b, Oxa1l, Pnpla2, Etfb, Echs1, Eif5b-ps1, Ppp1cc, Rbm8a, Odc1, Gdi2, Glmp, Ezr, Sptbn1,
Mrfap1, Fmo3, Rab11b, Chpt1, Nedd4l, Cxxc5, Pyroxd2, Etnk1, Prelid1, Pdk2, Acox1, Copb2, Trap1, Nherf1, Grhpr, Cisd3, Eps8l2, Micos10, Hao2, Tmbim6, Stard7
